# GSE152055_2_v_1_mpc1_mouse

Organism: Mus musculus (genes given as human orthologs)
Source: Harmonizome dataset RummaGEO Gene Perturbation Signatures
Set type: gene perturbation
Association: gene-gene perturbation associations by differential expression of genes across RNA-seq samples from NCBI GEO
Measurement: gene expression by RNA-seq

wt 16 wild type timepoint weeks post knockout mouse heart vs mpc1 ko 16 knockout timepoint weeks post mouse heart (RummaGEO, )

Increased expression (118):
A1CF, ACAN, ACE, ACTA1, ADAMTS2, ADAMTSL2, ADCY2, ADSS1, ALPL, ANKRD1, APOE, ASPN, BDH1, BGN, C2orf92, CCDC80, CLEC11A, COL15A1, COL1A2, COL3A1, COL4A1, COL4A2, COL5A2, COL6A1, COL6A2,
COL6A3, COL8A1, CPXM2, CRLF1, CTHRC1, CTSZ, DCN, DES, EFHD2, EHBP1L1, EMP1, ENAH, EPPK1, ERLN, ESR1, FAM163B, FAM167B, FBLN2, FBN1, FHL1, FMN1, FRZB, FSTL1, FSTL4, GAPDH,
GBE1, GPC2, GPR39, GRIN2C, HAUS8, HK1, HK2, HSPB7, IGF1, IGFBP7, ITGA1, ITGA9, ITGBL1, ITIH5, KCNJ6, KIF5B, LAMA3, LDB3, LGI2, LMAN1L, LRRN1, MGP, MSRB1, MYCBP2, NABP1,
NDRG4, NWD1, PACSIN1, PALM2AKAP2, PCDH17, PDHB, PGAM2, PHLDA1, PI16, PLEKHO1, PLPP1, POSTN, PPFIBP1, PPM1E, PRKAB2, PRKAR1A, PRKG1, PRNP, PRUNE2, PSMB10, PTGDS, PTN, RBP1, RGS11, RNASET2,
RTN4, S100A1, SERPINF1, SFT2D1, SMYD1, SPARC, SRPX2, SVEP1, TAGLN, TIGAR, TMEM45A, TMEM62, TMX2, TRAIP, UGP2, WNT5B, XIRP2, ZBTB9

Decreased expression (143):
- CANX (calnexin)
- IRF2BP2 (interferon regulatory factor 2 binding protein 2)
- CHD6 (chromodomain helicase DNA binding protein 6)
- KIZ (kizuna centrosomal protein)
- KLHL33 (kelch like family member 33)
- MEF2A (myocyte enhancer factor 2A)
- DECR1 (2,4-dienoyl-CoA reductase 1)
- RGS13 (regulator of G protein signaling 13)
- RP1 (RP1 axonemal microtubule associated)
- PPM1K (protein phosphatase, Mg2+/Mn2+ dependent 1K)
- ANGPT1 (angiopoietin 1)
- RETREG1 (reticulophagy regulator 1)
- ECH1 (enoyl-CoA hydratase 1)
- ACSM5 (acyl-CoA synthetase medium chain family member 5)
- PIRT (phosphoinositide interacting regulator of transient receptor potential channels)
- CFAP61 (cilia and flagella associated protein 61)
- KTN1 (kinectin 1)
- CORIN (corin, serine peptidase)
- KHSRP (KH-type splicing regulatory protein)
- ATCAY (ATCAY kinesin light chain interacting caytaxin)
- LSAMP (limbic system associated membrane protein)
- PKD2L2 (polycystin 2 like 2, transient receptor potential cation channel)
- SGO2 (shugoshin 2)
- NRDC (nardilysin convertase)
- VWA8 (von Willebrand factor A domain containing 8)
- ATP2A2 (ATPase sarcoplasmic/endoplasmic reticulum Ca2+ transporting 2)
- ASB15 (ankyrin repeat and SOCS box containing 15)
- NAMPT (nicotinamide phosphoribosyltransferase)
- ALDH1L2 (aldehyde dehydrogenase 1 family member L2)
- ACADSB (acyl-CoA dehydrogenase short/branched chain)
- LRRC15 (leucine rich repeat containing 15)
- AS3MT (arsenite methyltransferase)
- ALDH9A1 (aldehyde dehydrogenase 9 family member A1)
- RGS1 (regulator of G protein signaling 1)
- CTNNAL1 (catenin alpha like 1)
- PALLD (palladin, cytoskeletal associated protein)
- C4orf33 (chromosome 4 open reading frame 33)
- MTR (5-methyltetrahydrofolate-homocysteine methyltransferase)
- TCAIM (T cell activation inhibitor, mitochondrial)
- KCNJ3 (potassium inwardly rectifying channel subfamily J member 3)
- CRAT (carnitine O-acetyltransferase)
- FABP3 (fatty acid binding protein 3)
- ABHD18 (abhydrolase domain containing 18)
- LPL (lipoprotein lipase)
- ADAM22 (ADAM metallopeptidase domain 22)
- PLN (phospholamban)
- ADHFE1 (alcohol dehydrogenase iron containing 1)
- CTLA4 (cytotoxic T-lymphocyte associated protein 4)
- CNTN5 (contactin 5)
- ARMH4 (armadillo like helical domain containing 4)
- AQP4 (aquaporin 4)
- IFT81 (intraflagellar transport 81)
- HRC (histidine rich calcium binding protein)
- BCKDHB (branched chain keto acid dehydrogenase E1 subunit beta)
- SBK2 (SH3 domain binding kinase family member 2)
- ACADL (acyl-CoA dehydrogenase long chain)
- WHRN (whirlin)
- ACAA2 (acetyl-CoA acyltransferase 2)
- SCN10A (sodium voltage-gated channel alpha subunit 10)
- EMILIN2 (elastin microfibril interfacer 2)
- CCDC141 (coiled-coil domain containing 141)
- KLHL24 (kelch like family member 24)
- IVD (isovaleryl-CoA dehydrogenase)
- ETFA (electron transfer flavoprotein subunit alpha)
- PIK3R1 (phosphoinositide-3-kinase regulatory subunit 1)
- BCL2L11 (BCL2 like 11)
- CMYA5 (cardiomyopathy associated 5)
- INPP4B (inositol polyphosphate-4-phosphatase type II B)
- PPP2R3A (protein phosphatase 2 regulatory subunit B''alpha)
- PRDM6 (PR/SET domain 6)
- PENK (proenkephalin)
- GSTK1 (glutathione S-transferase kappa 1)
- LCLAT1 (lysocardiolipin acyltransferase 1)
- NTRK3 (neurotrophic receptor tyrosine kinase 3)
- RYR2 (ryanodine receptor 2)
- PDK4 (pyruvate dehydrogenase kinase 4)
- FGF13 (fibroblast growth factor 13)
- ZNF23 (zinc finger protein 23)
- CPEB3 (cytoplasmic polyadenylation element binding protein 3)
- PREPL (prolyl endopeptidase like)
- PDP2 (pyruvate dehydrogenase phosphatase catalytic subunit 2)
- SDHA (succinate dehydrogenase complex flavoprotein subunit A)
- KLF9 (KLF transcription factor 9)
- TBC1D4 (TBC1 domain family member 4)
- EFEMP1 (EGF-like fibulin extracellular matrix protein 1)
- ALOX5 (arachidonate 5-lipoxygenase)
- NEBL (nebulette)
- TFPI (tissue factor pathway inhibitor)
- SHLD1 (shieldin complex subunit 1)
- ALDH6A1 (aldehyde dehydrogenase 6 family member A1)
- MYLK4 (myosin light chain kinase family member 4)
- HADHB (hydroxyacyl-CoA dehydrogenase trifunctional multienzyme complex subunit beta)
- IDH2 (isocitrate dehydrogenase (NADP(+)) 2)
- NNT (nicotinamide nucleotide transhydrogenase)
- CENPF (centromere protein F)
- LGALS4 (galectin 4)
- HMGCS2 (3-hydroxy-3-methylglutaryl-CoA synthase 2)
- SNED1 (sushi, nidogen and EGF like domains 1)
- KLF6 (KLF transcription factor 6)
- CTNNA3 (catenin alpha 3)
- SLC7A1 (solute carrier family 7 member 1)
- GPR22 (G protein-coupled receptor 22)
- ADRA1D (adrenoceptor alpha 1D)
- AGTPBP1 (ATP/GTP binding carboxypeptidase 1)
- SLC16A7 (solute carrier family 16 member 7)
- CNGB3 (cyclic nucleotide gated channel subunit beta 3)
- HSDL2 (hydroxysteroid dehydrogenase like 2)
- RBFOX1 (RNA binding fox-1 homolog 1)
- EFNB3 (ephrin B3)
- ABCC9 (ATP binding cassette subfamily C member 9)
- TCP11L2 (t-complex 11 like 2)
- UCP3 (uncoupling protein 3)
- TXLNB (taxilin beta)
- ART3 (ADP-ribosyltransferase 3 (inactive))
- PANK1 (pantothenate kinase 1)
- PPP1R3A (protein phosphatase 1 regulatory subunit 3A)
- GFRA1 (GDNF family receptor alpha 1)
- DSG2 (desmoglein 2)
- RAPH1 (Ras association (RalGDS/AF-6) and pleckstrin homology domains 1)
- DGLUCY (D-glutamate cyclase)
- ETFDH (electron transfer flavoprotein dehydrogenase)
- EHHADH (enoyl-CoA hydratase and 3-hydroxyacyl CoA dehydrogenase)
- MMUT (methylmalonyl-CoA mutase)
- VLDLR (very low density lipoprotein receptor)
- ACSL1 (acyl-CoA synthetase long chain family member 1)
- PFKFB1 (6-phosphofructo-2-kinase/fructose-2,6-biphosphatase 1)
- OGA (O-GlcNAcase)
- TRABD2B (TraB domain containing 2B)
- PPIP5K2 (diphosphoinositol pentakisphosphate kinase 2)
- DBT (dihydrolipoamide branched chain transacylase E2)
- C14orf180 (chromosome 14 open reading frame 180)
- HOPX (HOP homeobox)
- MCCC1 (methylcrotonyl-CoA carboxylase subunit 1)
- CABCOCO1 (ciliary associated calcium binding coiled-coil 1)
- TMEM82 (transmembrane protein 82)
- MYH6 (myosin heavy chain 6)
- YIPF7 (Yip1 domain family member 7)
- ACADM (acyl-CoA dehydrogenase medium chain)
- CD36 (CD36 molecule (CD36 blood group))
- PLSCR5 (phospholipid scramblase family member 5)
- KCNV2 (potassium voltage-gated channel modifier subfamily V member 2)
- PHF20L1 (PHD finger protein 20 like 1)
- MPC1 (mitochondrial pyruvate carrier 1)

Study: GSE152055
Link: https://rummageo.com/term-search?q=GSE152055
